Organism: Homo sapiens
Source: Harmonizome dataset Carcinogenome Chemical Perturbation Carcinogenicity Signatures
Set type: small molecule perturbation
Association: gene-small molecule perturbation associations by differential expression of gene following small molecule perturbation
Measurement: gene expression by L1000 assay

Increased expression (15):
- SUV39H1 (SUV39H1 histone lysine methyltransferase)
- E2F2 (E2F transcription factor 2)
- ACLY (ATP citrate lyase)
- GNA15 (G protein subunit alpha 15)
- MUC1 (mucin 1, cell surface associated)
- CTSW (cathepsin W)
- SSX5 (SSX family member 5)
- REG1A (regenerating family member 1 alpha)
- FCER2 (Fc epsilon receptor II)
- CPAP (centrosome assembly and centriole elongation protein)
- DENND2D (DENN domain containing 2D)
- RBM3 (RNA binding motif protein 3)
- GDF9 (growth differentiation factor 9)
- SMG6 (SMG6 nonsense mediated mRNA decay factor)
- SLC25A13 (solute carrier family 25 member 13)

Decreased expression (9):
THAP11, TEX10, ACOT9, GDF15, CBR1, PPP2R3C, EXOSC4, TRIB3, COPZ2

Gene set: CRCGN017_MCF10A.TP53.M_24H:L02
o-nitrotoluene 33.6 um perturbation at 24 h in MCF10A.TP53.M (Carcinogenome)
